digoxigenin-3397
Homo sapiens, Harmonizome dataset CMAP Signatures of Differentially Expressed Genes for Small Molecules

Set type: small molecule perturbation
Association: gene-small molecule associations by differential expression of gene following small molecule perturbation
Measurement: gene expression by microarray

Increased expression (100):
- CCN1 (cellular communication network factor 1)
- KLF10 (KLF transcription factor 10)
- TXNIP (thioredoxin interacting protein)
- LINS1 (lines homolog 1)
- SLC6A6 (solute carrier family 6 member 6)
- ZZEF1 (zinc finger ZZ-type and EF-hand domain containing 1)
- YTHDC1 (YTH N6-methyladenosine RNA binding protein C1)
- SLC39A9 (solute carrier family 39 member 9)
- PTGDS (prostaglandin D2 synthase)
- IDI2-AS1 (IDI2 antisense RNA 1)
- COPA (coat protein complex I subunit alpha)
- MRPL41 (mitochondrial ribosomal protein L41)
- H3C6 (H3 clustered histone 6)
- PPARD (peroxisome proliferator activated receptor delta)
- HOXC13 (homeobox C13)
- EFNA1 (ephrin A1)
- RPS2 (ribosomal protein S2)
- CD47 (CD47 molecule)
- ANKLE2 (ankyrin repeat and LEM domain containing 2)
- DUSP1 (dual specificity phosphatase 1)
- SP1 (Sp1 transcription factor)
- SSBP1 (single stranded DNA binding protein 1)
- CCNT2 (cyclin T2)
- TMCC2 (transmembrane and coiled-coil domain family 2)
- HNRNPD (heterogeneous nuclear ribonucleoprotein D)
- HUWE1 (HECT, UBA and WWE domain containing E3 ubiquitin protein ligase 1)
- CDK19 (cyclin dependent kinase 19)
- NDUFA2 (NADH:ubiquinone oxidoreductase subunit A2)
- TPP1 (tripeptidyl peptidase 1)
- EPHA2 (EPH receptor A2)
- SLC19A2 (solute carrier family 19 member 2)
- TRBC1 (T cell receptor beta constant 1)
- IL2RB (interleukin 2 receptor subunit beta)
- CLK1 (CDC like kinase 1)
- GADD45B (growth arrest and DNA damage inducible beta)
- FASTKD2 (FASTK mitochondrial RNA regulator 2)
- EGR1 (early growth response 1)
- RHOBTB3 (Rho related BTB domain containing 3)
- NEAT1 (nuclear paraspeckle assembly transcript 1)
- TENT5A (terminal nucleotidyltransferase 5A)
- HBP1 (HMG-box transcription factor 1)
- UPF3A (UPF3A regulator of nonsense mediated mRNA decay)
- MAFF (MAF bZIP transcription factor F)
- CALCR (calcitonin receptor)
- ID1 (inhibitor of DNA binding 1)
- SULT4A1 (sulfotransferase family 4A member 1)
- CNOT9 (CCR4-NOT transcription complex subunit 9)
- SGPP1 (sphingosine-1-phosphate phosphatase 1)
- DUSP4 (dual specificity phosphatase 4)
- GAP43 (growth associated protein 43)
- ATF3 (activating transcription factor 3)
- NFAT5 (nuclear factor of activated T cells 5)
- PADI3 (peptidyl arginine deiminase 3)
- AMOTL2 (angiomotin like 2)
- ZMYM2 (zinc finger MYM-type containing 2)
- ST6GAL1 (ST6 beta-galactoside alpha-2,6-sialyltransferase 1)
- BCL6 (BCL6 transcription repressor)
- CLK4 (CDC like kinase 4)
- CNOT4 (CCR4-NOT transcription complex subunit 4)
- IRS2 (insulin receptor substrate 2)
- THBS1 (thrombospondin 1)
- MGAT2 (alpha-1,6-mannosyl-glycoprotein 2-beta-N-acetylglucosaminyltransferase)
- ACTA2 (actin alpha 2, smooth muscle)
- CLDN1 (claudin 1)
- AVPI1 (arginine vasopressin induced 1)
- SRSF5 (serine and arginine rich splicing factor 5)
- MIR9-1HG (MIR9-1 host gene)
- CTSZ (cathepsin Z)
- CYP1A1 (cytochrome P450 family 1 subfamily A member 1)
- STK3 (serine/threonine kinase 3)
- EED (embryonic ectoderm development)
- NR4A2 (nuclear receptor subfamily 4 group A member 2)
- ID3 (inhibitor of DNA binding 3)
- SRCAP (Snf2 related CREBBP activator protein)
- H4C5 (H4 clustered histone 5)
- PPP1R15A (protein phosphatase 1 regulatory subunit 15A)
- MAOB (monoamine oxidase B)
- TAOK2 (TAO kinase 2)
- SYNDIG1 (synapse differentiation inducing 1)
- JUN (Jun proto-oncogene, AP-1 transcription factor subunit)
- TCF25 (TCF25 ribosome quality control complex subunit)
- ADM (adrenomedullin)
- GEM (GTP binding protein overexpressed in skeletal muscle)
- HIPK2 (homeodomain interacting protein kinase 2)
- SKIL (SKI like proto-oncogene)
- KLF6 (KLF transcription factor 6)
- FOSL2 (FOS like 2, AP-1 transcription factor subunit)
- SPTLC3 (serine palmitoyltransferase long chain base subunit 3)
- CITED2 (Cbp/p300 interacting transactivator with ED-rich tail 2)
- SPTAN1 (spectrin alpha, non-erythrocytic 1)
- RBMS2 (RNA binding motif single stranded interacting protein 2)
- FOS (Fos proto-oncogene, AP-1 transcription factor subunit)
- LDLR (low density lipoprotein receptor)
- EDRF1 (erythroid differentiation regulatory factor 1)
- SERTAD3 (SERTA domain containing 3)
- EDN1 (endothelin 1)
- OVOL1 (ovo like transcriptional repressor 1)
- WSB1 (WD repeat and SOCS box containing 1)
- PCDH9 (protocadherin 9)
- NACA (nascent polypeptide associated complex subunit alpha)

Decreased expression (97):
- NFKBIL1 (NFKB inhibitor like 1)
- PLEKHF1 (pleckstrin homology and FYVE domain containing 1)
- ZNF41 (zinc finger protein 41)
- RAB40AL (RAB40A like)
- GID4 (GID complex subunit 4 homolog)
- VASH1 (vasohibin 1)
- GFI1 (growth factor independent 1 transcriptional repressor)
- ITPKB (inositol-trisphosphate 3-kinase B)
- CNR2 (cannabinoid receptor 2)
- SH3TC1 (SH3 domain and tetratricopeptide repeats 1)
- MTCP1 (mature T cell proliferation 1)
- LRRC15 (leucine rich repeat containing 15)
- NPIPB3 (nuclear pore complex interacting protein family member B3)
- BCAS1 (brain enriched myelin associated protein 1)
- MSI1 (musashi RNA binding protein 1)
- GLDC (glycine decarboxylase)
- MEFV (MEFV innate immunity regulator, pyrin)
- SRGAP2 (SLIT-ROBO Rho GTPase activating protein 2)
- FADS2 (fatty acid desaturase 2)
- THBS3 (thrombospondin 3)
- ZNF304 (zinc finger protein 304)
- BMP4 (bone morphogenetic protein 4)
- RHBG (Rh family B glycoprotein)
- GJA8 (gap junction protein alpha 8)
- GADD45G (growth arrest and DNA damage inducible gamma)
- UPK3B (uroplakin 3B)
- SPEG (striated muscle enriched protein kinase)
- GABRR2 (gamma-aminobutyric acid type A receptor subunit rho2)
- TSC22D4 (TSC22 domain family member 4)
- SECTM1 (secreted and transmembrane 1)
- HYAL1 (hyaluronidase 1)
- ACTG2 (actin gamma 2, smooth muscle)
- TRPC5 (transient receptor potential cation channel subfamily C member 5)
- SLC9A7 (solute carrier family 9 member A7)
- FOXI1 (forkhead box I1)
- TBC1D2 (TBC1 domain family member 2)
- MICAL1 (microtubule associated monooxygenase, calponin and LIM domain containing 1)
- ZNF696 (zinc finger protein 696)
- TMEM8B (transmembrane protein 8B)
- WDR91 (WD repeat domain 91)
- N4BP3 (NEDD4 binding protein 3)
- CDK6 (cyclin dependent kinase 6)
- ABCC2 (ATP binding cassette subfamily C member 2)
- ATP6V1B1 (ATPase H+ transporting V1 subunit B1)
- CES3 (carboxylesterase 3)
- IFIT5 (interferon induced protein with tetratricopeptide repeats 5)
- HROB (homologous recombination factor with OB-fold)
- HTR1F (5-hydroxytryptamine receptor 1F)
- ANKH (ANKH inorganic pyrophosphate transport regulator)
- ZNF137P (zinc finger protein 137, pseudogene)
- KRT24 (keratin 24)
- FBXO22 (F-box protein 22)
- ZNF510 (zinc finger protein 510)
- TBX19 (T-box transcription factor 19)
- DUSP13B (dual specificity phosphatase 13B)
- RND1 (Rho family GTPase 1)
- KIF13A (kinesin family member 13A)
- C10orf95 (chromosome 10 open reading frame 95)
- POLM (DNA polymerase mu)
- PALM (paralemmin)
- C3 (complement C3)
- SMARCD3 (SWI/SNF related BAF chromatin remodeling complex subunit D3)
- BHLHE41 (basic helix-loop-helix family member e41)
- MRPS18C (mitochondrial ribosomal protein S18C)
- DVL1 (dishevelled segment polarity protein 1)
- C1QB (complement C1q B chain)
- DNALI1 (dynein axonemal light intermediate chain 1)
- SAYSD1 (SAYSVFN motif domain containing 1)
- THSD4 (thrombospondin type 1 domain containing 4)
- RANBP17 (RAN binding protein 17)
- ZNF446 (zinc finger protein 446)
- SEMA4A (semaphorin 4A)
- EPHX2 (epoxide hydrolase 2)
- DSCAM (DS cell adhesion molecule)
- CAMK4 (calcium/calmodulin dependent protein kinase IV)
- APOLD1 (apolipoprotein L domain containing 1)
- MVP (major vault protein)
- SPTBN2 (spectrin beta, non-erythrocytic 2)
- RAD54L2 (RAD54 like 2)
- MFGE8 (milk fat globule EGF and factor V/VIII domain containing)
- PACS1 (phosphofurin acidic cluster sorting protein 1)
- MAPK8IP1 (mitogen-activated protein kinase 8 interacting protein 1)
- LIME1 (Lck interacting transmembrane adaptor 1)
- GSTT4 (glutathione S-transferase theta 4)
- IL22 (interleukin 22)
- METTL25B (methyltransferase like 25B)
- BLNK (B cell linker)
- GABRB2 (gamma-aminobutyric acid type A receptor subunit beta2)
- TRIM45 (tripartite motif containing 45)
- DNMT3A (DNA methyltransferase 3 alpha)
- TMUB2 (transmembrane and ubiquitin like domain containing 2)
- HERC6 (HECT and RLD domain containing E3 ubiquitin protein ligase family member 6)
- PLK3 (polo like kinase 3)
- NYNRIN (NYN domain and retroviral integrase containing)
- XYLT2 (xylosyltransferase 2)
- ECHDC3 (enoyl-CoA hydratase domain containing 3)
- GLB1L (galactosidase beta 1 like)
